# FUT1

Organism: Homo sapiens
Source: CM4AI KOLF21J CRISPRi Gene Perturbation Atlas, Harmonizome

Up-regulated genes (225):
ADH1A, AKR7L, AMER3, AMY2A, ANKRD60, AOC1, ASB12, ASIC5, ATP6V1B1, AVPR1B, BTNL3, C15orf62, C9, CCDC13, CCDC154, CCDC180, CDKL4, CDRT15L2, CER1, CETP, CFAP100, CFP, CIITA, CLDN14, CLEC12B,
CLEC4C, CLIC5, CLXN, CNTROB, COL11A2, COL27A1, CPA3, CRYBB2, CSNK2A2IP, CTAG2, CTAGE4, CTSF, CYP17A1, DESI1, DMRTB1, DMRTC1, DNAAF6, DPF1, DUSP4, EIF1, EIF2B1, ELAVL4, ELOA2, ELOVL3, EMC6,
ENTHD1, F2, FAM124B, FAM177B, FBLN7, FBXL8, FBXO39, FBXO47, FCN3, FGL1, FGR, FNDC11, FOLR1, FOXL2NB, FOXO3, FUNDC2, GABRB3, GATA5, GCC2, GID8, GLRA3, GLT1D1, GLUD2, GOLGA7, GPR150,
GRAP2, GRP, GYG1, HHIPL2, HORMAD1, HOXD3, HSFX2, HSPB2, HTR3C, HTRA4, HUS1B, IFNK, IL3, IL4, KBTBD2, KCNE2, KDM5C, KLHL1, LAMB1, LARGE2, LGALS4, LRRC31, LRRC53, LVRN, LY96,
MAPK11, MDFIC2, MEIG1, MEP1A, MGP, MIF, MLC1, MLNR, MOBP, MPHOSPH9, MRPS15, MS4A14, MUC22, MYH6, NCF1, NDP, NDRG1, NEUROD4, NOX3, NRN1, NUPR1, NUTM1, OGN, OLIG3, OR2D2,
OR4D2, OR52D1, OR52H1, OR52N1, OR52N2, OR5H2, OR6B1, OR6C4, OTUD6A, P2RY4, P4HB, PADI1, PADI6, PBOV1, PCDHGB1, PCDHGB4, PCP2, PCYOX1L, PDE12, PHACTR3, PHTF2, PLEC, PMP2, PNMA6F, POTEI,
PRG2, PRG4, PRH2, PRSS38, PTDSS2, PTGDR2, PTPRC, RARA, RDH8, RFNG, RPL10A, SAMD8, SCG2, SERPINA11, SERPINA12, SERPINB3, SETSIP, SGCA, SLC25A31, SLC25A38, SLC28A2, SLC30A9, SLC46A2, SLC6A13, SLITRK4,
SMIM45, SMPX, SP5, SPAG8, SPDYC, SPINK13, SPINK9, SPSB2, SRGN, SRP54, STARD3, SULT1A4, TAFA3, TBC1D10C, TCAF2, TDO2, TESPA1, TEX12, TEX13C, TFPI, TIAM2, TMEM235, TMPRSS11A, TNFSF15, TPH1,
TPSD1, TRIM77, TRPM8, TRPV6, TSGA13, TSLIG3B, TTC16, UGT1A7, UNCX, VCAM1, VN1R1, VPS37D, VPS50, WNT11, XCL1, XRRA1, ZAP70, ZBED6, ZNF132, ZNF385A, ZNF419, ZNF474, ZNF492, ZNF593, ZNF648
